# CPC020 PC3 6H-BRD-K58306044-10.0

Organism: Homo sapiens
Source: Enrichr library LINCS L1000 Chem Pert
Set type: genes differentially expressed after treatment with a drug or compound
Resource: https://clue.io/

Up-regulated or higher (38):
- AAGAB (alpha and gamma adaptin binding protein)
- ADH5 (alcohol dehydrogenase 5 (class III), chi polypeptide)
- ALDH3A2 (aldehyde dehydrogenase 3 family member A2)
- ANGEL2 (angel homolog 2)
- ARHGAP33 (Rho GTPase activating protein 33)
- ARHGAP35 (Rho GTPase activating protein 35)
- ARIH1 (ariadne RBR E3 ubiquitin protein ligase 1)
- ATP1A1 (ATPase Na+/K+ transporting subunit alpha 1)
- ATP2B1 (ATPase plasma membrane Ca2+ transporting 1)
- ATXN10 (ataxin 10)
- AURKA (aurora kinase A)
- C1orf35 (chromosome 1 open reading frame 35)
- CCND2 (cyclin D2)
- CCR9 (C-C motif chemokine receptor 9)
- CPN2 (carboxypeptidase N subunit 2)
- CPSF4 (cleavage and polyadenylation specific factor 4)
- CTBP2 (C-terminal binding protein 2)
- CYP51A1 (cytochrome P450 family 51 subfamily A member 1)
- EMC7 (ER membrane protein complex subunit 7)
- EN1 (engrailed homeobox 1)
- EPOR (erythropoietin receptor)
- HOMER2 (homer scaffold protein 2)
- INTS9 (integrator complex subunit 9)
- JPT2 (Jupiter microtubule associated homolog 2)
- LAP3 (leucine aminopeptidase 3)
- LDLRAP1 (low density lipoprotein receptor adaptor protein 1)
- LOC100508797
- MARS1 (methionyl-tRNA synthetase 1)
- NABP1 (nucleic acid binding protein 1)
- NOS3 (nitric oxide synthase 3)
- NPHP4 (nephrocystin 4)
- PHKB (phosphorylase kinase regulatory subunit beta)
- PTPN21 (protein tyrosine phosphatase non-receptor type 21)
- PTPRC (protein tyrosine phosphatase receptor type C)
- SIGLEC8 (sialic acid binding Ig like lectin 8)
- SPICE1 (spindle and centriole associated protein 1)
- TCP10L3 (t-complex 10 like 3 (pseudogene))
- UBE2C (ubiquitin conjugating enzyme E2 C)

Down-regulated or lower (10):
- ALPL (alkaline phosphatase, biomineralization associated)
- ASAH1 (N-acylsphingosine amidohydrolase 1)
- ATXN7L1 (ataxin 7 like 1)
- CACNB1 (calcium voltage-gated channel auxiliary subunit beta 1)
- CLDN18 (claudin 18)
- DNAJC4 (DnaJ heat shock protein family (Hsp40) member C4)
- EVA1B (eva-1 homolog B)
- MAPKAPK2 (MAPK activated protein kinase 2)
- NUP133 (nucleoporin 133)
- RECK (reversion inducing cysteine rich protein with kazal motifs)
